Organism: Homo sapiens
Source: Enrichr library RummaGEO DrugPerturbations 2025
Set type: genes differentially expressed after treatment with a drug or compound
Resource: https://rummageo.com/

Up-regulated or higher (759):
YIPF2, SRPRA, SUCO, GPT, MTMR6, SCML1, TUBA4A, BIRC7, MIA3, CALCOCO1, RAB22A, UST, ARF4, ZNF331, KNDC1, N4BP2L2, TBC1D23, BEX2, ARMCX3, TOR1AIP2, PLPPR2, DUSP9, SARM1, FKBP14, SOAT1,
KLHDC2, FIBCD1, FAM8A1, ABLIM2, SPRR1A, CATSPERG, MFSD2A, SPTY2D1, HSPB7, UAP1, COG1, WDR24, ERO1A, BPIFC, PRRT1, RRAS, HSPA13, COPB2, MNT, TMEM198, KDM4C, ALPL, ZNF865, SLAMF7, CCNP,
LRRC41, DYRK3, SLC41A2, SLX1A, CREB3L4, XPOT, SFXN3, DNAJB11, TNIK, MORN4, SEC23B, KDELR2, GDI1, MCAM, SLC35A3, PDZD7, HGSNAT, LMCD1, JRKL, CEP95, NBR1, SLC30A9, PPP1R15B, MKNK2, VPS39,
SEC23A, DOC2A, NXPE3, DMGDH, PRPF18, RINT1, ODAD3, BCR, CALR, FAM114A1, MLEC, SLC60A1, DNAJC10, SLC25A46, PLB1, NDUFS1, ZNF10, PTPRM, COPG1, DXO, CD55, ENTPD8, PRKAR2A, CCDC110, FBXO36,
FSCN1, ERLEC1, PTH2R, SLC9D1, DNAJC4, LARP1B, HYOU1, ZNF561, CCNI, GPAT3, ULBP1, GFPT1, CRIPT, MMAB, PIGL, STC2, CLIP4, ZBTB18, MYL9, OCEL1, TMEM151A, PPP1R11, SLC1A1, CD68, TMEM67,
OXNAD1, PEX6, ZFPL1, HTR3A, ADSS1, TTC17, SH2D3C, POU2F2, IARS1, DNAJB5, BEX5, CORO6, ECM2, SEC23IP, BNIP2, SRP54, TMEM61, TUT1, SYAP1, HILPDA, B4GALT7, BBS4, PCNX4, DNAJB4, KIF26A,
ADAM17, FIBIN, CLDN1, FAM220A, CLIP3, C19orf67, KLC4, SLC22A15, YIPF4, CCDC88B, FOXK2, ZNF256, RHCE, NADK2, RAB6B, MCFD2, CALU, SEZ6L2, HSP90B1, NTN3, ETS2, OSBPL2, SNPH, FOLR2, CCDC40,
GNAI2, PREPL, ZBTB25, TCTA, FFAR4, NARS1, WIPI1, PNMA6A, MAPRE3, C2orf81, ATOSB, CDK5R2, MYNN, PPP1R3E, BIN1, ABLIM3, EOLA1, WBP2, SCARB1, STT3A, ICAM3, FBXL2, BAG5, P4HB, MPC1,
FSTL3, LARS1, BCKDHB, ZFAND3, DENND2C, EIF2AK4, NAPG, SPEF2, EXT1, ASIC3, TRMU, CLCN4, HS1BP3, ATXN3, ISOC2, SMYD5, SQSTM1, TRMT2A, SEMA3B, RRAGD, LCN12, RRP12, GOLGA8B, PNPLA8, YME1L1,
LARP6, HSPA1L, ATG9B, INKA2, IQCN, SIGLEC1, GDAP2, KCTD5, ADAP1, SLC25A20, SERINC2, SDCBP2, ASPHD1, YIPF5, TMEM40, CCR2, SHC2, YIPF6, GPR180, HBP1, CSF2RB, PPIP5K2, FICD, ALDH18A1, MSTO1,
C20orf96, EVI5, ZNF226, CFAP73, DDO, RGS16, TSLP, PIWIL2, TMEM248, XPC, SCGB1D1, SHOX2, CALCRL, MMUT, SH3GLB1, HBEGF, RHOBTB1, PLD3, ST6GALNAC4, THEMIS2, AKAP17A, NUPR1, PSG8, APMAP, NOCT,
AHI1, DUSP12, SCEL, UBA7, TBC1D15, MYCL, XPNPEP1, MYH14, APBB3, SIRT2, COPA, CUZD1, ZNF34, SMIM10L2B, ZNF529, IFT80, GCGR, GSDMB, NKX6-1, PGM3, FBXL16, CYB5D1, C11orf24, NAA80, MAGED1,
MUC15, DCAF10, CLK3, L3HYPDH, OVOL1, UBA5, SLC17A5, C1QTNF6, SERP1, MOSPD2, C5AR1, TPD52L2, KRTAP5-1, RASAL3, BPNT2, DCUN1D3, HSPA5, SLC16A13, DQX1, NECAB2, NPRL2, EGFL7, POT1, GK, USP15,
ZMYM6, LZTS3, PLPP5, COL6A1, SMAP1, UAP1L1, FAM117A, ZCCHC4, GCC1, ATG13, CEP70, VAMP4, ARL14EP, IRGQ, ATG4A, SAR1B, TADA1, PAPSS2, ARIH2, AMPD2, SLC25A51, VWA5A, LDLRAD1, ULK4, ARIH1,
EFCAB6, NKAIN1, YKT6, POGLUT3, NCDN, MUC20, LPAR3, ARHGAP4, TTC14, YTHDF1, SLC16A4, SLC35E1, PDE4DIP, PDLIM3, SMIM14, DHDH, PKIB, UGGT2, FYN, HECTD3, GFY, COG5, ALDH3B1, NUCB2, LCA5L,
HDAC6, CRELD1, PI4K2A, EML6, PPP2R5B, NLRP1, BMP6, PPM1H, POLR1B, EIF2D, VSIG2, ASCC2, RAB3A, CDON, PEAR1, VPS37A, AKR1B10, PROS1, HTRA3, ASAP3, LPO, BLZF1, SLC38A12, TMUB2, SNIP1,
SEC13, SLC1A4, BTN3A1, A1BG, ZNF805, VIRMA, CYLD, UCHL5, CERCAM, H2BC15, ZNF70, ASB9, PNPLA2, FKBP10, TMEM50B, ZXDC, SND1, MYOM1, ARG2, PRDX5, TDRKH, TPRG1L, PPP1R15A, DACT3, DHDDS,
GATAD1, ZCCHC7, YIF1A, PLA2G12A, CREB5, ERLN, PRSS23, DYM, SCFD2, MFAP3, IRAK3, ITGA1, NLRC3, USP48, NANOS3, BCL11B, INHBE, SEC61A1, CNGB1, INA, GPATCH1, TAGAP, TMEM154, GPR107, ATP8B2,
KLHDC7B, PPIL6, ZNF568, PDIA2, PPAN-P2RY11, FBXO33, DMRT1, KLHDC10, GOLPH3L, HERPUD1, CBX7, FAM184B, DNAJB9, TIMP2, XRRA1, POLR3E, CD72, LMAN1, PHKB, DDX18, PYCR1, CPZ, DNAJB2, TIPARP, IFT172,
GCLM, JAK3, MYO7A, TARS3, RNF187, PHF1, RAB18, GTPBP2, UNC13A, ELOVL4, NKPD1, GOLT1B, EIF2AK3, ORMDL3, NAMPT, GOSR1, AP3D1, PDXDC1, MRS2, GPX8, PTK6, AGXT, IBTK, GRN, NEK11,
SEL1L3, CREG2, TFF2, FGFRL1, NUCB1, GNAL, DPP9, KIF20B, ZNF674, PIK3C3, GOLGA3, APLP1, CFAP43, SELENOM, PARN, RASA3, ATP8B3, LRRC8A, BBS9, OVGP1, ACSS1, CNST, ZMYM5, SETD3, FYRD1,
UFM1, ZNF75D, CCPG1, FTL, MAGI1, PPP1R3G, DNAJC25, SLC16A1, NR4A3, CAMTA2, COG3, KDELR3, SLC31A1, KIAA0513, TNFSF12-TNFSF13, C2CD2L, RASGRP1, PDHX, BEX4, LOX, SCN3B, KICS2, WDR19, SLPI, NAT16,
ATF3, GGCX, SNTB1, APH1B, NUS1, DERL1, DCLK2, CCDC9, APOL2, PTPN4, MRGPRE, VPS26C, EEF2, PRDM4, CEP104, FTSJ1, ACSM3, GPNMB, SCYL1, RPS6KA2, NFX1, NRBF2, CACNA2D2, OPRK1, MAPK8IP1,
SLC22A17, ATP10B, SEC24D, PDK4, EML2, SGTB, RAB11FIP5, EPRS1, NDEL1, C16orf89, TMEM71, SYTL1, SLC35F6, EXD2, INTS4, ALKBH5, SLC30A5, SLC39A7, TMEM86A, AGTPBP1, TLCD2, TM9SF2, PPM1K, HYAL3, ATF6,
P3H4, ERFL, SNAPC3, GPR155, RHOQ, SPICE1, IL1RN, FBXO8, DDIT3, TXNDC11, IFITM10, ACAD11, CALCOCO2, GRIN2C, GABARAPL1, RNF141, PDIA4, BSDC1, SYVN1, ITGAX, EPOR, OGDHL, PJA2, SLC39A13, YPEL4,
JMJD6, SPIRE1, NIBAN1, BIRC2, ACP5, MMP1, L1CAM, ETFBKMT, WHAMM, NOL6, ESYT3, ESCO1, BAIAP3, CD163L1, PIK3CB, BDKRB2, NAA35, CFAP263, MAN1C1, LTBP4, STK40, GOLGA2, GRAMD1B, TRPV3, HDLBP,
BRSK1, DEDD2, SLC25A27, STAT2, TTC8, NTN5, FRS3, NHLRC3, KCNK6, CPLX3, SMAP2, SYT5, LDHD, C9orf72, ERCC5, VPS53, TMEM39A, AK7, SLC7A5, DNAJC3, CCDC146, UBFD1, FOCAD, GID4, ZNF577,
MTPAP, PARP6, RHOU, SERPINA1, WARS1, NPHS1, RNF41, RIOX2, PIP4K2C, AAAS, ZNF233, ZFYVE9, TCEA1, TM9SF3, KIF1A, RCN3, MTO1, MIGA1, CASS4, TMEM263, ERP44, CTSF, BTBD19, COL23A1, PTPN22,
ZNF449, PANX2, ACBD4, DPAGT1, VAMP2, COG6, TTC7A, ZNF550, GOSR2, DUSP8, ENTREP1, PNRC1, GZF1, SUPT5H, PLA2G4C, CASTOR1, ENPP5, SIKE1, NOD2, RBKS, DOK7, ACSL1, PIGA, GALNT3, MTURN,
FAM149B1, MAP1LC3B, APOE, MAPT, IMP4, SCAMP3, CCDC191, SLC46A1, BACH2, PLCD1, RNMT, SEC22B, CDC50A, SLC33A1, VEPH1, POLR3D, RPS6KC1, SLC30A4, DGKA, MOCOS, DMBT1, P3H1, PDE8A, ANKRD42, RIOK3,
LYPD3, QPCTL, KCNK3, EIF4E3, IKBIP, RADIL, TMC4, RAB39B, IL6R

Down-regulated or lower (1035):
ANLN, S100A7A, WNT6, ZNF367, NFAM1, STK39, HYLS1, CAMK1, CTSC, CORO1B, CLDN8, AFAP1L2, SAMHD1, DTX4, CDK1, PROM1, IRX6, PTTG1, WT1, CEP162, HPS1, PLEKHA4, TRIOBP, NKX3-1, RAD51,
EXO5, CRYBG1, KIF18B, NAP1L4, NAA16, NBPF10, SRSF3, KCNK2, HNRNPL, ADGRF1, FBXO43, RFX5, ST14, SPHK2, PSD4, DEK, PPP4R1, GALNT15, KIFC1, FMNL3, OSBP2, BARX2, ZNF101, STX6, DZIP1,
KPNA2, ST6GALNAC5, TTLL12, LANCL1, SLC25A13, CHTOP, NRROS, AURKA, HOMER3, CLN6, TGFBRAP1, GLYATL2, RUSC1, B4GALT5, CEP78, PPP2R5D, RTTN, SPDEF, AK4, TMEM109, EVA1A, TMEM164, EFNB3, ACP2, KCNK5,
LAMA4, PLCG1, PER2, ACOT11, PNMA1, E2F2, VPS37C, SEMA3F, PDGFC, SLC34A2, RAD51AP1, CDH15, UBASH3B, DSCC1, DNMT3B, IP6K2, WDR82, CMPK2, SP6, HMGB2, ZBED5, OAS3, PCGF3, UNG, ABCC3,
MPZL2, DYNC2I2, LRRC8E, ZC3H7B, SLC6A2, CSTF2, E2F8, NUF2, CHD3, CDC42EP4, PLD2, NUP160, LRRC8C, ZNF786, SULT2B1, FAR2, ACTN1, EFHD1, BRI3BP, MYEOV, CTNNB1, MASTL, GEMIN5, PRR19, SREBF1,
KIF20A, PACSIN1, DMTN, SFXN5, SH3TC2, WRAP53, ABTB2, LIPG, KIAA0930, GABPB2, VWA2, ACLY, UPF1, CNN2, CARM1, DNMT1, SUV39H2, PIP4K2B, SHCBP1, TRIB2, BICC1, NPPC, ZNF45, CDC25C, TESMIN,
APCDD1, HSD11B2, AQP5, BARD1, KNSTRN, KCNS1, TEAD3, TECR, SGO2, RHBDL2, SLC8B1, CPXM1, TMOD1, NEURL1B, TEDC2, C9orf40, LRIG3, PSRC1, RDM1, EZR, CHEK1, DHX15, NELFCD, ATXN10, SKA1,
CENPH, DZIP3, ANKRD13B, ZNF440, KBTBD2, WWC1, CORO1A, SUSD3, TICRR, RPH3AL, CX3CL1, ZWINT, VRK1, DDX52, CKAP2L, RGS12, LRG1, SF3B3, ZNF792, ISLR, POLR1G, U2AF2, ZSWIM4, TTK, CD83,
ZNF486, GJB3, FUS, PLCH1, FANCA, KRT15, IPO5, ECT2, CDC20, TSPAN2, B4GALT2, SGO1, FRMD4A, CES1, GAS7, S100A7, SRCIN1, PLAAT4, SAAL1, DHRS11, TK1, PBX2, NCAPH, SLC37A1, FOXA1,
GUCD1, GMEB2, PLK4, TEF, UCP2, TSKU, EXO1, CACNB3, PRKAR2B, HERC6, ALG6, MPP3, RND3, BRCA1, WEE1, STAP2, POC1A, LBR, EZH2, ZNF845, S100A3, SRSF2, ADGRE5, OLFML3, UBE2C,
ITGB6, HCAR1, SYT12, PRG2, CHAC2, PLPP3, CRTAC1, ICOSLG, CUL1, CCNF, CPOX, TTPAL, SPC25, LOC102724023, RAB31, CHEK2, HNRNPU, GMIP, SWAP70, PHLDA1, ITGA9, STAT3, RNF34, SLCO2A1, PCLAF,
LETM1, AKR1B10, HOXB7, HJURP, SNN, KYNU, TUBA1B, CCT5, FBXO5, PPP2R1B, NCAPG2, PTPRG, CFAP20DC, CDCA2, CBFB, FAM13B, PIMREG, SPTBN2, TMEM237, DNMT3A, TM4SF1, KIF11, SEH1L, GINS3, TSPAN14,
TNNC1, UXT, KIF18A, MCM5, SLC22A23, SSX2IP, RHBDF2, DNA2, CADM4, IGFBP4, CSK, CDCA5, KIAA0040, KITLG, LRATD2, CLSPN, CKAP5, ETV6, PITPNB, CRISPLD2, YTHDF2, SLC43A3, HASPIN, DKC1, NASP,
PLEKHG2, SERPINB8, SLC12A2, ADCY8, ZNF232, MYC, BLM, TRIM14, SCARA3, NCAPD2, MMACHC, ARHGAP27, FAABTP, CBX2, HMGB3, MAP10, ERP27, FXYD6-FXYD2, BTBD3, RGL2, TKFC, TMX3, ABCB9, PPP1R1B, FANCI,
HEMK2, STING1, MYOF, UNK, PMEPA1, PHEX, ZNF703, BUB1B, CDC6, MCM10, PRIM2, ZNF689, NUP62, PSMC3IP, CENPI, GJD3, MARCKSL1, PBK, CPNE2, ACKR2, E2F7, ARHGEF26, TP53, AZIN1, CRYBG2,
PCDHGB5, TACC3, PALD1, MED25, ITPKB, VDR, SEPTIN8, RAD51D, NECTIN1, SLC25A15, WDR76, TRIM22, TAPBP, FLOT2, EGR1, TOP2A, TLR1, STRA6, H2AX, PLEKHO1, RIPK4, ACER3, ECE1, ALDH4A1, LGALS9,
DIAPH3, FASN, MMS22L, ALDH1A3, SARS2, TYMS, VCL, WNT7B, MGAT4A, MCM6, GJA5, FZD7, HELLS, DDIAS, PTPN1, GTSE1, PFAS, KRT6A, CEP72, ANKRD44, SMARCD2, DTL, BIRC5, NUP50, RERG,
CHAF1A, TPX2, RRP1B, PRRX2, MYORG, CIART, STARD13, TBC1D31, CCDC160, MARCKS, SFPQ, LMNB1, SLC25A19, POLA1, MSRB3, CDCA7, MDM2, ITGAL, GSDMC, CARD6, RARG, RAD21, ESPN, CPNE1, CCDC137,
NUDT1, SORD, AUNIP, CCNB1, GYG2, TUBB, ITGB5, ZNF519, ZNF778, XPO1, CDC45, H2AZ2, CDC25A, LDAH, NEMP1, KCTD3, RIBC2, ALDH7A1, POLE, GTF2I, RFC3, CTDSPL, CRY1, SEPTIN11, CCNA2,
BCL3, ZNF300, MPP2, ACTR2, TOMM34, CHAF1B, KIF15, CAMK2G, SLC1A3, SACK1H, IPO8, SH3RF3, PRC1, HRNR, MTA2, INTS14, NUSAP1, RAB33B, PLOD1, GTF3C5, COMT, TFAM, ITGA2B, CDC42BPG, FZD1,
NUCKS1, CENPK, ICMT, ZC3H7A, IRX3, ASRGL1, SLCO3A1, ADRB2, MYBL2, CCND1, EFHD2, CHRNA5, RMI1, S100A2, NTN4, SBK1, AURKB, PIGW, PROC, PLK1, ASF1B, MPZL1, CCDC150, MMP15, PAICS,
PHTF1, TCAF1, ATP2A3, RALY, BCL11B, SPC24, LYPD6, RCC1, MX1, HOXC13, OAS2, STOX1, CDC25B, MCM3, DGKZ, TUSC3, TNK1, RAB3D, DHFR, ERCC6L, CNIH2, TCF7L1, RPP25L, CENPA, NEIL3,
TMEM39B, WDR1, RRM2, TEN1, MIDN, FANCD2, LRIG1, MKI67, C11orf86, PAX7, TTF2, SMTN, RAD54L, SLC39A4, FAAP24, TINAGL1, SMG9, SACK1D, TFDP1, HMGB1, MARS2, TCF19, CCHCR1, SPAG5, HAUS8,
KIF2C, SLC5A6, TP73, ATRIP, PLEKHA6, NUP188, C21orf58, SH2B3, TCOF1, LMNA, SPINDOC, KRT6B, SLC12A3, ERI2, GINS1, IGFBP2, LGR6, KRT23, INAVA, DHX30, RTKN2, PTGFRN, IRAK1, PRR11, C18orf54,
FLII, GPATCH4, PEMT, TRMT2B, IGFBPL1, NCAPG, YPEL1, DHDDS, SMARCD1, SMAD3, H2BC21, CMTM7, KMO, DCK, SRC, GPSM2, MTF2, SORT1, COPG2, LMNB2, DHX37, CAPN2, RBBP8NL, IL20RA, DEPDC1,
RRM1, NEK2, KRT19, KRT14, TUBGCP4, TRIM3, PKMYT1, UTP20, DCAF15, FANCG, FOXM1, MTHFD1, NFKB1, ZGRF1, AGR2, HR, CDAN1, ILF3, HMMR, ENC1, MACROH2A2, CNTNAP3, BTN2A1, PHF19, DLGAP5,
MMP7, GEN1, CTPS1, CCNE2, TFAP2C, ST3GAL1, GBP1, ACP3, UHRF1, PRKX, ANXA8L1, TRIP13, PLEKHG4B, TGFB2, C9orf152, BUB1, ESPL1, USP13, ADAMTS4, YBX2, GINS2, MELK, GRHL2, PRMT6, A2M,
CENPE, CDCA3, TMPRSS2, LPCAT2, ASIC1, B3GLCT, PSMD11, SLC43A2, ST8SIA1, SULF2, ATAD2, EEIG2, SLC44A2, GGT5, SUN2, KIRREL1, USB1, RCCD1, DEPDC1B, DIAPH1, SLC29A1, GINS4, CCDC85B, PIK3R3, MXD3,
TRIM32, SRPK1, DUSP4, TOE1, PRAG1, MSI1, JUP, INCENP, CD82, SH3BP1, ERBB2, PLXNB2, PLK2, PTBP1, RFC5, DCAF4, MCM7, DDX54, EFTUD2, TMEM201, SPRED1, ZNF185, RNASEH2A, ELOVL2, TMEM185B,
EHD1, CREB3L4, POLR1A, CIP2A, SPTSSB, CCDC86, PADI2, NCAPD3, RIPOR2, HUNK, UTP4, GRID1, PER3, EVPL, FOXQ1, YAP1, SANBR, EWSR1, TLE4, RBM38, GBE1, CDK2, STEAP4, ZNF695, STIL,
GALNT6, IL27RA, DPP3, S1PR3, KCNN4, FEN1, BCL11A, TEAD4, ALDH1B1, C6orf141, CD99L2, EFNB2, SOX4, HIP1, SOX13, MEIS2, C1orf116, KRT4, ARHGAP33, PABIR2, NDRG2, PAQR4, TMEM38A, RFWD3, SPRY4,
SMARCA4, TANGO6, STS, MEX3A, TRAIP, CDCA8, ZNF180, PRKCD, RBMX, ITGB4, ATP1A4, E2F1, NCS1, DHCR24, NAA60, AIF1L, EIF5A2, ALDH1A1, NRP1, ZNF273, NUP205, WDHD1, PUS7, TROAP, RBBP4,
CHURC1-FNTB, GPRIN1, SLC4A11, GLYATL1B, EPHA4, EHMT2, UBE2S, CENPF, GRTP1, EPHB4, STMN1, VIPR1, LYNX1, EIF4G2, CRABP2, ZFP36L2, SLC39A10, CENPO, DBF4B, TGIF2, TMEM97, CDC42SE1, ARAP3, EMP1, SPDL1,
RCC2, STOM, GLIPR2, MRM1, SGCB, COQ8A, CCNB2, ARL6IP1, TIPE1, ARMC5, SEC14L3, TWNK, ENTREP3, TEAD2, METTL8, DMAP1, NMU, PPP5C, SETMAR, MSRB1, NUP155, RFT1, TBL1XR1, REXO5, CEP55,
IFIT3, MGP, PM20D2, TONSL, FIRRM, FHOD1, HES2, MAP3K5, MFSD11, DHX9, DDR1, KIF24, EXOSC2, STARD8, RACGAP1, LRFN4, CDT1, PRMT3, NOP56, PKM, NETO2, POMZP3, ADORA1, PPY, KDM1A,
ST3GAL5, CENPU, CDKN3, GAREM2, POLD3, IQGAP3, FKRP, LAMB1, RAD54B, EXOC7, SACK1B, CHST3, TNS3, FGFBP1, MAT2A, CENPN, ZWILCH, FGD3, NACC1, CHST11, INPP5B, GAS2L1, MCM4, ARHGAP23, KRT5,
TMPRSS4, AP5S1, CRACR2B, SEPHS1, FRMD6, RASSF8, MTFR2, PLEKHG3, PDSS1, POLK, SLC52A3, TMEM54, CEACAM6, PRR5L, ASPM, SUV39H1, SYK, TTC9, KIF22, ACTG1, ESCO2, TJP2, CAV1, KDM2B, PTPN9,
EME1, PTK7, APP, KCTD9, POLR1E, SMARCB1, SRSF10, PIGS, FAM111B, ZFP30, LIMK2, PCNA, DTX3L, PKN3, KIF26B, SLC9A8, PATZ1, KIF4A, FOXI1, DUSP6, ARMC7, SUPT16H, LIN9, GRAMD2A, MEGF10,
ETV4, CSE1L, AXIN2, PYDC1, VGLL1, TIGD3, NDC1, BRIP1, EPHB3, CALML5, ZNF704, ARHGAP11A, SIM2, WDR62, LAD1, ST6GAL1, KNL1, CCDC102A, ARHGEF39, SLC16A14, KIAA0319, TNFSF13, CD44, DBN1, TPM1,
OIP5, EMP2, IVD, MAP7D2, STRN4, STT3B, CAPN1, NME4, NSD2, HROB, VWA1, CENPM, FRMD4B, TOMM40L, HOXC11, BEND3, SERPINH1, CDC7, HSP90AA1, MINDY4, DCP2, KLK10, POTEF, MAP3K6, GRHL3,
PGBD1, FANCM, KIF23, SLC27A3, APOBEC3B, GPR137, TLE3, B4GALNT3, ARRB1, XRCC2, NDC80, FBLN1, ZDHHC23, ZNF124, NUDT15, HNRNPM, BCL2L1, HNRNPK, KIF14, SKA3, KRT8, MRPL35, ATXN7L3B, TBC1D1, RBM14-RBM4,
DSC3, CRIM1, RDH10, ALPP, PCDHB2, RAB35, ETV5, STAT5A, TIMELESS, SDC1

Gene list: GSE135514 2 V 3 DASATINIB HUMAN
Study: GSE135514
